Gene list: GSE239844 6 V 12 CRIZOTINIB HUMAN
Species: Homo sapiens
Database: Enrichr library RummaGEO DrugPerturbations 2025
Study: GSE239844
Set type: genes differentially expressed after treatment with a drug or compound
Resource: https://rummageo.com/

Up-regulated or higher (171):
ABCD4, ACSL4, ACTR1A, ADA, ADAMTS13, AGPAT4, AKNA, ALDH1A3, ALX4, ANAPC2, ARHGAP31, ARHGEF28, ARHGEF9, ARMCX6, AXL, BCAR3, BCAS3, BCHE, BCL9, BCORL1, BLZF1, C1GALT1C1, CACNA2D1, CADPS, CCDC181,
CCDC9B, CDH11, CDK6, CHRFAM7A, CNTNAP1, COL6A2, COLQ, CORO2B, CRACDL, CST7, CTSO, CUL4B, CYLD, DISC1, DNAAF9, DNASE1L1, EEPD1, EFHD2, ELOVL4, F8A2, F8A3, FAM199X, FAM3A, FKBP9, GABRE,
GATA3, GBP4, GLIPR1L2, GPC6, GPR176, GPR65, GRHPR, GSC, GSDME, GXYLT2, H2AC4, H2AC7, HELB, HEMK1, HNRNPH2, HOXA1, HOXA2, IDUA, IL13RA1, IL13RA2, JAG1, KCNF1, KIF3C, KLHL3, KLHL9,
KRT81, LACTB, LAMB1, LAMP2, LAYN, LDOC1, LHFPL3, LHX1, LY6K, MAGEB17, MAP7D3, MAPK8IP2, MARCKS, MB21D2, MED12, MGA, MOSPD1, MPZ, NDUFA1, NEDD4, NINL, NLRP1, NOTCH2NLC, OCRL, OGT,
PAX8, PCDHGB5, PDCD4, PLIN1, PLSCR4, POPDC3, PPFIBP1, PRDM8, PRICKLE1, PRKAB2, PRKAG2, PTGES2, PTPN14, QPCT, RAB31, RAP1GAP2, RBM43, RBMX2, RBP4, RGS10, RNF113A, RPL39, RPL9, RPS6KC1, RTL6,
RTL8A, SBNO2, SEMA7A, SH3BGRL, SHISA4, SIX1, SLC10A3, SLC25A53, SLC9A7, SMPX, SNRPN, SNX12, SOCS5, SPIN3, SPTLC3, SRGAP2B, SSC4D, SSR2, STAG3, SUSD1, SUSD6, TAFAZZIN, TBC1D8B, TCEAL4, TCEAL8,
TECPR1, TMEM35B, TMTC3, TNFAIP2, TP53BP1, TRAM2, UPK3B, VAMP7, VAV1, WDR44, WIPF1, XIAP, ZDHHC12, ZMAT1, ZNF229, ZNF394, ZNF449, ZNF585A, ZNF594, ZNF608, ZNF827

Down-regulated or lower (366):
AARS2, ABCA4, ABCA8, ABCB10, ABCD3, ACAD8, ACOX2, ADCY1, ADGRD1, AFG3L2, AGPAT5, AHCYL1, ALDH1L2, AMT, ANKRD46, ANO7, AREG, ARHGAP39, ARHGEF1, ASAH2B, ASCC3, ASPH, ASRGL1, ATP1A4, ATP5PB,
ATP7B, BAG4, BAG6, BCL2, BRCA1, BRD9, BRI3BP, BRIX1, BRME1, BRMS1L, BTC, BTG3, C11orf58, C5orf34, C8orf48, CACNG4, CAPN9, CASKIN2, CCAR2, CCDC127, CCDC47, CCND1, CCT5, CD81, CEACAM1,
CEBPA, CELF2, CELSR2, CEP72, CEP76, CEPT1, CERS4, CFAP46, CFAP90, CFAP92, CGRRF1, CHAF1A, CHAF1B, CHDH, CHGB, CHURC1-FNTB, CIB1, CISD2, CLINT1, CLTRN, CMBL, CNIH1, CNOT8, COL14A1, COMMD10,
COX11, CPA6, CPM, CSDE1, CTSC, CUL4A, CYB5R2, CYFIP2, CYSTM1, DDHD1, DDHD2, DDX23, DDX3Y, DHRS9, DLC1, DNAJB1, DNAJC21, DNPEP, DPEP2, DPEP3, DUOX2, EAPP, EDEM1, EFS, EGFL7,
EI24, EIF1AX, EIF2S3, ELP3, ENO1, ENOPH1, EPB41L3, EPN1, EPOP, ERI1, ESCO1, ETFA, ETNPPL, EXOC3, FAHD2B, FAM174B, FAM177A1, FAM222A, FAM90A1, FOXC1, FOXJ1, FUT8, GALNT1, GDAP2, GEMIN2,
GFPT1, GGT6, GLB1L2, GLYAT, GPC3, GPR12, GRIK4, GSPT1, GSR, GSTT1, GTF2H2, GTF2H2C_2, HDHD2, HLTF, HMCES, HSF1, IARS2, ICAM2, ICE1, ICMT, IL17RB, IL33R, INPP5D, INTS2, ITGAL,
ITPKA, ITPRIPL2, JADE3, KAT2A, KBTBD11, KCTD12, KCTD15, KCTD8, KHSRP, KIF22, KLRF1, KRR1, L2HGDH, LAMTOR5, LDHA, LDHB, LMBRD2, LONRF1, LPIN2, LRATD1, LRP3, LRRC3, LRRC45, LY6E, LYSET,
MACROH2A1, MACROH2A2, MAGEF1, MALRD1, MAN1A2, MAP4K2, MAPK14, MARCKSL1, MCCC2, MCM4, MED10, MICAL2, MLF2, MLXIPL, MOGAT2, MPRIP, MRPL4, MRPL58, MRPS30, MRPS35, MSLN, MTERF3, MTRR, MVB12B, MYO10,
MYO19, NAB2, NACC1, NAMPT, NAPG, NBPF4, NDUFS6, NECTIN1, NFATC2IP, NGDN, NIPSNAP2, NLGN4Y, NOL7, NPPC, NSUN2, NT5DC2, NTAN1, NUDC, NUP155, NUP85, OIP5, OLFM1, OTULIN, OTULINL, OXCT1,
PAIP1, PALM, PARP2, PCID2, PCP4L1, PDCD6, PDE3B, PDHX, PGAP2, PGBDF, PHF21B, PIAS2, PIH1D1, PIK3C3, PLAT, PLCXD1, PMM2, PNMA3, POLDIP2, POLR1D, PPP1R16B, PPP1R1B, PPY, PRDM11, PRMT5,
PRODH, PRPF19, PTPN2, QPRT, RAB12, RAB5C, RAB7A, RAI14, RASGEF1A, RASL10B, RBBP7, RBBP8, RFC5, RHOBTB2, RIMBP3C, RMI2, RNF26, RPP25, RPRD1A, RPS29, RPS4Y1, RRAD, RRP36, RSL1D1, S100A4,
SARS1, SBK1, SCAMP2, SDC1, SDHA, SEC14L6, SEPHS2, SEPTIN3, SGPP1, SH3RF3, SIGLEC15, SLBP, SLC25A24, SLC25A33, SLC26A5, SLC29A1, SLC30A9, SLC6A11, SLC9D1, SMARCE1, SOX15, SPCS2, SPINDOC, SPRED1, SPRING1,
SPTSSA, SRD5A1, SREBF1, SSRP1, SSU72, STRN4, SUZ12, SVIP, SYT3, TARS1, TBC1D3G, TCEA1, TENT4A, TENT5C, THOC1, TIMM21, TIMM9, TM4SF4, TMED2, TMEM170B, TMEM216, TMEM80, TMEM97, TMSB15B, TMSB4Y,
TMX1, TMX2, TNFRSF10A, TOP1, TPI1, TRMT9B, TRNP1, TRPC6, TRPV6, TUB, TXNDC17, UBA2, UBFD1, UNC5A, USP44, USP9Y, UTP18, UTY, VAPA, VEZF1, WDHD1, WDR17, WDR45B, WDR70, WDR74,
WDR91, WNK1, WNK2, XPO7, ZBTB35, ZDHHC11, ZDHHC11B, ZFP37, ZFY, ZNF214, ZNF215, ZNF219, ZNF354C, ZNF502, ZNF879, ZSCAN5B
